Clotrimazole-89 mg/kg in Corn Oil-Rat-Liver-5d
Rattus norvegicus, Enrichr library DrugMatrix

Set type: genes differentially expressed in rat or human cells and tissues after a compound
Resource: https://ntp.niehs.nih.gov/drugmatrix/

Up-regulated or higher (294):
Rpl18, Cmc1, Psmb10, Gda, Creg1, Clu, Luc7l2, Gch1, Sub1, Rex1bd, Cidea, Rbp1, Rpl29, Stap2, Psma6, Trappc6a, Bcas2, Idi1, Aif1, Tmem50a, Taldo1, Selenbp1, Msmo1, Aox1, Atp5pb,
Abhd14b, LOC100910973, Cavin3, Cops9, Cyp3a18, Gpnmb, Apoa1, Sec11a, Slc22a18, Ninj1, Ubl3, Myo9b, Bkgd, Psmb7, Mrps18b, Timm8a1, Psmd9, Farsb, Tmem150a, Prdx1, Calm2, Cstb, Kdelr1, Pxmp4, Ddc,
Pacsin3, RGD1561181, Fkbp11, Tyrobp, Ak3, RT1-Da, Gclm, Tram1, Atp5f1d, Atp6ap2, Trappc13, Ugt2b15, Sar1b, Rida, Cyp2c11, Nme3, Eif2s2, Cdv3l1, Hcfc1r1, Rnf128, Ndufb5, Cdc42, Ephx1, Npm1, Hmox1,
Cxcl9, Glyatl2, RGD1564906, Secisbp2l, Psma4, Rps17, Stmp1, Cyb5a, Mrfap1, Auh, Proc, Fbxo9, Tmed2, Dynll2, Serpina3c, Tcea3, Vdac3, Cxxc5, Zfand6, Rps19, Tmem205, Rps3a, Pnp, Ncln, Wbp2,
Hmgn1, Alas1, Comtd1, Rps11, Plau, Stt3b, Tubb4b, Xylb, Usp18, Cyp3a23-3a1, Mrpl17, Lamp1, Chmp5, Cyp2a2, Cyp2c6, Tpt1, Mbl1, Mif, Ndufa5, Tmem97, Alb, Nme1, Psma1, Desi2, Cept1,
Nupr1, Rpl23, Rbis, Cert1, Akr1d1, Cpb2, Serpina10, Cd74, LOC302085, Psma5, Lamtor2, Apoa2, Pon2, Degs1, C2, Abcc3, Dram2, Slc40a1, Psme1, Hadh, Nqo1, Rnaset2, Sccpdh, Cyp3a9, Pacc1,
Ptgr1, Rpl12, Psme2, Fkbp1a, Btf3, Oas1k, Psmd2, Sec11c, Ppp2r1b, Stard10, Acsl4, Mgmt, Hspe1, Nme2, RGD1563521, Grpel1, Mrpl18, Scp2, Snx2, Gclc, Pfkfb1, Inmt, Sppl2a, Cp, Ube2l6,
Vdac2, Rbbp7, Cpped1, Cmpk1, Vps29, Ndufb11, Timm13, Rarres2, Tmed9, Orm1, Bri3, Selenof, Bsg, Ssr2, Cd14, Epcam, Churc1, Ipo7, Atp6v1f, Mrps12, Smim14, Gc, Psmb9, Cr1l, Rps20,
Ebpl, Rexo2, Abcc2, Tmbim6, Tsku, Ethe1, Pbld1, Ndfip1, Park7, Tmem14c, Hnrnpk, Adtrp, Gstm1, Gsta3, UGT1A6, Cycs, Adi1, Stbd1, Prpf39, Zcchc7, Mrpl14, Sc5d, Mrpl53, Akr7a3, Cyp51, LOC690768,
Pcbp1, Cope, Hacl1, Apoa5, Egfr, Psma2, Emc3, Higd2a, Vegfa, Npc2, Hexa, Hprt1, Copz2, Acsl3, Rab11a, Sod2, Icam1, Cd63, Tgoln2, Pgrmc1, Tprg1l, Psmd4, Pfdn1, Akr1a1, C1qbp,
Lyve1, Rab5if, Ifrd1, Ugdh, Sdf4, Tmt1a, Ccs, Cldn3, Lgals8, Txn1, Manba, Rps10, Rpl39, Gstt3, Cdh1, Shfl, Rad23b, Rps8, SULT1C1, C13h1orf115, Reep6, Larp4b, Rheb, Srsf5, Ccl6,
Cisd1, Gamt, St3gal6, Rpl32, Nipsnap3a, Amfr, Dennd5a, Snrpel1, Mpc1, Rnls, Ppp2r5e, Enpp2, Mxd4, Cideb, Gsta2, Stradb, Psmb3, Hoga1

Down-regulated or lower (306):
Fbp1, Tsc22d1, Nr1h3, Ctsh, Fmo5, Gucy1b2, Pon1, Abcf1, Napa, Hpn, Crot, Cfi, Mgat2, Cyp2e1, Ier2, Glul, Serpind1, Gckr, Lypla1, G0s2, Acly, Rbm10, Prph, Creld2, Prg2,
Anapc11, Mvd, Alcam, Sars1, Fads2, Mdh2, C4bpa, Lrp1, Dapk1, Plk2, Inhbe, Fabp7, Cdo1, Fbxw5, RGD1565889, Plcg1, Eef1b2, C18h18orf32, Asic3, Isca2, Tln2, HSD3B, Sult2a1, Fasn, Fetub,
Adora3, Lipc, Prlr, Faap24, Acox2, Atf3, Rpl6, F10, Maob, Abca8a, G6pc1, Mgat1, Dpyd, Azgp1, Srsf11, Dhrs1, Sult1e1, Ehhadh, Selenop, Fgb, Il33, Agpat2, Polg2, Rbm8a, Furin,
Sert1, Echs1, Apoe, Zfp36l1, Slc22a7, Cyp7a1, Acat1, Pecr, Ldhal1, Msrb1, Srd5a1, Oaf, Hsd17b6, Ppp1r3c, Sparc, Adipor2, Acaa2, Acox1, Slc38a3, Slc27a2, Cxcl12, Nrep, Prodh2, Cyp4f6, Katnbl1,
Manf, Pmpca, Gk, Gnmt, Fcgrt, Csrp1, Acta2, Hrg, Gldc, Dnajc15, Pdia5, C9, Nudt4, Rps15, Baat, Aadat, Pah, Pgap6, Cpn1, S100a9, Swi5, Sdhb, Serpini2, Pemt, RGD1565157,
Dmgdh, Ugp2, Selenow, Hspa5, Abcb11, Cpt2, Tollip, Plrg1, Zfp36, Mrps23, Pklr, Cox7b, Phb2, Acadvl, Papss2, Phlda3, Stac3, Mag, Slc38a2, Laptm4b, Ephx2, Atp5mc2, Slc6a13, Mat1a, Cisd3,
Pdia3, Smad5, Adh1c, Adhfe1, Babam2, Urod, Urah, Dgat2, Mtarc2, Aspg, Eif5, Cd36, C3, Hp, Sult1a1, Pc, Wfdc2, Sdc2, Abi1, Mrps5, Pttg1ip, Slc34a2, Akr1c14, Pmvk, Usp3,
Ibsp, Arf5, Acadl, Psme4, Fabp1, Nptxr, Ldha, Serpina11, Slpi, Alad, Notch2, Cib2, Puf60, Cyp2c22, Samm50, Ppa1, Nedd8, Flna, Pck1, Serpina3n, Pigr, Tmcc2, Haao, Ptgis, Rcl1,
Itih4, Shmt2, Ivd, Ca3, Mlycd, Kcna2, Clec4f, Fmo1, Gjb1, Acy1, Etfb, Gbe1, Pitpnb, Mfsd2a, Rnf130, Mgst1, Xpo7, Serp1, Sigmar1, Itih3, Fahd2a, Dus1l, Adprs, Ang, Alas2,
Ctdsp1, Serpina3m, Trap1, Prodh1, Insig2, Pdia4, Mtch2, Ghdc, Adra2b, Aldh3a2, Eif2s1, Gstp1, Btg2, Cox5a, Ndufb8, Cops4, Avpr1a, Atp5f1c, Hadhb, Rnase4, Myd88, Scarb1, LOC120101643, Dpys, C4bpb,
Echdc2, Hspb3, Abcc6, Ahcy, Pxmp2, Khk, Map2k5, Mogs, Glod5, Macrod1, Vtn, Atp5mc3, Slc25a25, Acadm, Nsdhl, Nlgn2, Asgr2, Eif4g2, Uso1, Acsl1, Pgk1, Anxa1, Crat, Tacr1, Pyroxd2,
Apcs, Acads, Atp5f1a, Mtor, Rab29, H1f0, Vps51, Slc16a1, Cbs, Capn15, Dusp2, Slco2b1, Tst, Cyp17a1, Apoc1, Fth1, Hsd17b10, Mvk, Fcna, Qprt, Lcat, Comt, Hmga2, Gne, Pnrc1,
Cyp2f4, Gls2, Canx, Ftcd, Hal, Spp2
